Organism: Homo sapiens
Source: Harmonizome dataset CMAP Signatures of Differentially Expressed Genes for Small Molecules
Set type: small molecule perturbation
Association: gene-small molecule associations by differential expression of gene following small molecule perturbation
Measurement: gene expression by microarray

Increased expression (99):
ABCG1, ABCG4, ADARB1, ADTRP, AHNAK, AMACR, ANKH, APBB2, APOC1, ARL2BP, ARMCX4, ASMT, B3GNT3, BCL2L10, BCL6, BIRC3, CACNA1G, CCDC85C, CD226, CDS1, CLCA2, CLDN9, CNNM4, CR1, CREM,
DLG5, DMRT1, DMXL2, DNMT3A, DSTYK, EMP2, ERN2, EZH1, FAM30A, FBN1, FLT1, FOSL2, FRMD1, GABBR2, GPC1, GPM6A, GSPT1, HAMP, HOXA4, HSPA1L, ICA1, IL3RA, INHBA, IQSEC1, IRF5,
KDELR3, KDM2A, KHDRBS3, KHK, KHSRP, KIF24, LLPH, MAP7, MARCKS, MED25, MIR22HG, MSI1, MSX2, NEBL, NFKB2, NRCAM, NUP88, NXF2, NXPH4, OR2H2, PAPPA, PDIA2, PIN1P1, PIP, PKNOX2,
PPFIBP1, RHAG, RNF25, SIRPA, SLAMF7, SLC1A7, SLC20A2, SLC7A8, SLIT2, SPATA2L, SUGP1, TBX10, TBXT, TGFBI, TMCC1, TMPRSS6, TP53I11, TRIM2, TRPM1, TRPV1, TSSK2, WDR25, ZNF185, ZNF3

Decreased expression (99):
- ZMAT5 (zinc finger matrin-type 5)
- LOC390998
- TMEM209 (transmembrane protein 209)
- HYAL2 (hyaluronidase 2)
- PLK1 (polo like kinase 1)
- H1-4 (H1.4 linker histone, cluster member)
- TOP2A (DNA topoisomerase II alpha)
- H4C11 (H4 clustered histone 11)
- WDR91 (WD repeat domain 91)
- MAP6D1 (MAP6 domain containing 1)
- DLGAP5 (DLG associated protein 5)
- LOC730101 (uncharacterized LOC730101)
- FBXL7 (F-box and leucine rich repeat protein 7)
- ITPKB (inositol-trisphosphate 3-kinase B)
- H2AC11 (H2A clustered histone 11)
- GLCE (glucuronic acid epimerase)
- MUL1 (mitochondrial E3 ubiquitin protein ligase 1)
- PPARG (peroxisome proliferator activated receptor gamma)
- INF2 (inverted formin 2)
- BSPRY (B-box and SPRY domain containing)
- CDKN2D (cyclin dependent kinase inhibitor 2D)
- H1-2 (H1.2 linker histone, cluster member)
- BTBD2 (BTB domain containing 2)
- CRY2 (cryptochrome circadian regulator 2)
- ZNF276 (zinc finger protein 276)
- TMEM134 (transmembrane protein 134)
- UBE2C (ubiquitin conjugating enzyme E2 C)
- GNL3LP1 (G protein nucleolar 3 like pseudogene 1)
- BPHL (biphenyl hydrolase like)
- ZBTB22 (zinc finger and BTB domain containing 22)
- POLM (DNA polymerase mu)
- FAAP24 (FA core complex associated protein 24)
- ZNF493 (zinc finger protein 493)
- ZNF345 (zinc finger protein 345)
- CENPE (centromere protein E)
- TROAP (trophinin associated protein)
- MXD3 (MAX dimerization protein 3)
- BTBD8 (BTB domain containing 8)
- CDK3 (cyclin dependent kinase 3)
- IFI6 (interferon alpha inducible protein 6)
- EYA3 (EYA transcriptional coactivator and phosphatase 3)
- CERT1 (ceramide transporter 1)
- STAG3L1 (STAG3 cohesin complex component like 1 (pseudogene))
- CIT (citron rho-interacting serine/threonine kinase)
- MTCL2 (microtubule crosslinking factor 2)
- SPATA7 (spermatogenesis associated 7)
- MAPKBP1 (mitogen-activated protein kinase binding protein 1)
- UBE2O (ubiquitin conjugating enzyme E2 O)
- TRAIP (TRAF interacting protein)
- OR2B6 (olfactory receptor family 2 subfamily B member 6)
- LINC00597 (long independently transcribed non-coding RNA 597)
- ZNF212 (zinc finger protein 212)
- SCAI (suppressor of cancer cell invasion)
- CENPA (centromere protein A)
- TCTN1 (tectonic family member 1)
- CDR2L (cerebellar degeneration related protein 2 like)
- KIFC1 (kinesin family member C1)
- CENPF (centromere protein F)
- TAB1 (TGF-beta activated kinase 1 (MAP3K7) binding protein 1)
- CHRNA10 (cholinergic receptor nicotinic alpha 10 subunit)
- KIF20A (kinesin family member 20A)
- KIF14 (kinesin family member 14)
- PSRC1 (proline and serine rich coiled-coil 1)
- A1CF (APOBEC1 complementation factor)
- IFT56 (intraflagellar transport 56)
- ZNF32 (zinc finger protein 32)
- CCNB1 (cyclin B1)
- SLC12A9 (solute carrier family 12 member 9)
- SMPD2 (sphingomyelin phosphodiesterase 2)
- DDX6 (DEAD-box helicase 6)
- H4C3 (H4 clustered histone 3)
- KIAA0319L (KIAA0319 like)
- GRAMD1B (GRAM domain containing 1B)
- SCUBE3 (signal peptide, CUB domain and EGF like domain containing 3)
- CRABP2 (cellular retinoic acid binding protein 2)
- RASAL1 (RAS protein activator like 1)
- NACA2 (nascent polypeptide associated complex subunit alpha 2)
- ASPM (assembly factor for spindle microtubules)
- RAB35 (RAB35, member RAS oncogene family)
- RNASEL (ribonuclease L)
- OR7E47P (olfactory receptor family 7 subfamily E member 47 pseudogene)
- CDC20 (cell division cycle 20)
- NINJ2 (ninjurin 2)
- BHLHE41 (basic helix-loop-helix family member e41)
- ZBTB38 (zinc finger and BTB domain containing 38)
- BICRA (BRD4 interacting chromatin remodeling complex associated protein)
- ANKFY1 (ankyrin repeat and FYVE domain containing 1)
- SUN2 (Sad1 and UNC84 domain containing 2)
- CCL20 (C-C motif chemokine ligand 20)
- MDM4 (MDM4 regulator of p53)
- H2AC6 (H2A clustered histone 6)
- ZNF428 (zinc finger protein 428)
- MAP3K1 (mitogen-activated protein kinase kinase kinase 1)
- LINC00339 (long independently transcribed non-coding RNA 339)
- ZFP37 (ZFP37 zinc finger protein)
- HMMR (hyaluronan mediated motility receptor)
- AOPEP (aminopeptidase O (putative))
- CDCA3 (cell division cycle associated 3)
- FAM86C1P (family with sequence similarity 86 member C1, pseudogene)

Set: trifluridine-6136
